CPC007 MCF7 6H-t5247673-10.0
Homo sapiens, Enrichr library LINCS L1000 Chem Pert

Set type: genes differentially expressed after treatment with a drug or compound
Resource: https://clue.io/

Up-regulated or higher (42):
AFF1, AGRN, ALDOB, AMIGO2, ANKRD12, APEH, AQP1, BCR, BTNL2, CASKIN2, CAV2, CD81, CDHR1, CLDN7, CLN3, CTRB2, DOCK6, EP300, ERG, ERGIC3, ERLIN1, ETF1, FAM131B, HLF, HLTF,
HNRNPL, HSPH1, IGHM, ITGA5, ITGA6, LOXL1, LYRM1, MBNL1, MELK, NR0B1, PCLAF, PLXNA1, PPP2R5D, PTK2B, RFX1, SH3BP5, TMEM267

Down-regulated or lower (19):
ACOX1, AIF1, ANGPT2, APAF1, ARL3, ATP6V0E1, CCNH, CD80, CDK10, CEP164, CLDN18, COCH, CYP39A1, HOXB8, IL1R1, KAT8, PPP1R17, TBC1D9, ZZEF1
